Gene set: CPC013 HEPG2 6H-s1362-10.0
Species: Homo sapiens
Database: Enrichr library LINCS L1000 Chem Pert
Set type: genes differentially expressed after treatment with a drug or compound
Resource: https://clue.io/

Up-regulated or higher (59):
ACAP1, ACSBG1, ACSL5, ADM, AK2, ALG12, ANXA11, APEH, APOE, ARHGAP35, ASGR2, ASMT, ATP11A, BLM, BOP1, C11orf71, C1QA, CACNG5, CARMIL1, CCDC59, CCR9, CEP97, CGREF1, CHMP1B, CHRNG,
CNPY2, COL1A1, COQ8A, DKK3, EPS8L1, ERAP1, FAM234B, FDFT1, HEBP1, HEMK1, HLF, HLTF, HNF4G, HOMER2, HTR5A, JPT2, KCNJ12, KIF5C, LAP3, LDB3, LOC644450, MIR9-1HG, NPEPL1, PIGB, POU4F2,
PRCP, REEP4, REEP5, RPA1, SLC25A13, SLC5A6, SPAG7, STMN1, SYNGR3

Down-regulated or lower (42):
- MCOLN1 (mucolipin TRP cation channel 1)
- FAM120A (family with sequence similarity 120 member A)
- LDAH (lipid droplet associated hydrolase)
- KDM4C (lysine demethylase 4C)
- NALF2 (NALCN channel auxiliary factor 2)
- PSMC6 (proteasome 26S subunit, ATPase 6)
- ARPP19 (cAMP regulated phosphoprotein 19)
- ASS1 (argininosuccinate synthase 1)
- DNAH3 (dynein axonemal heavy chain 3)
- AP3S2 (adaptor related protein complex 3 subunit sigma 2)
- ATXN2 (ataxin 2)
- KAT8 (lysine acetyltransferase 8)
- ICAM3 (intercellular adhesion molecule 3)
- DAXX (death domain associated protein)
- DKC1 (dyskerin pseudouridine synthase 1)
- BTF3P11 (basic transcription factor 3 pseudogene 11)
- BZW1 (basic leucine zipper and W2 domains 1)
- NR0B2 (nuclear receptor subfamily 0 group B member 2)
- ASPH (aspartate beta-hydroxylase)
- MFSD1 (major facilitator superfamily domain containing 1)
- DNAJC4 (DnaJ heat shock protein family (Hsp40) member C4)
- C1orf56 (chromosome 1 open reading frame 56)
- DHRS2 (dehydrogenase/reductase 2)
- ETF1 (eukaryotic translation termination factor 1)
- COPB2 (coat protein complex I subunit beta 2)
- ABR (ABR activator of RhoGEF and GTPase)
- GINS3 (GINS complex subunit 3)
- PVRIG (PVR related immunoglobulin domain containing)
- MELK (maternal embryonic leucine zipper kinase)
- AGBL3 (AGBL carboxypeptidase 3)
- DCUN1D4 (defective in cullin neddylation 1 domain containing 4)
- PSMD10 (proteasome 26S subunit, non-ATPase 10)
- NRSN2 (neurensin 2)
- IFRD2 (interferon related developmental regulator 2)
- COPS7B (COP9 signalosome subunit 7B)
- COL4A3 (collagen type IV alpha 3 chain)
- ADRB3 (adrenoceptor beta 3)
- NR0B1 (nuclear receptor subfamily 0 group B member 1)
- CDC14B (cell division cycle 14B)
- PRB1 (proline rich protein BstNI subfamily 1)
- DPYD (dihydropyrimidine dehydrogenase)
- NRTN (neurturin)
